Organism: Homo sapiens
Source: Harmonizome dataset LINCS L1000 CMAP Signatures of Differentially Expressed Genes for Small Molecules
Set type: small molecule perturbation
Association: gene-small molecule associations by differential expression of gene following small molecule perturbation
Measurement: gene expression by L1000 assay

Increased expression (28):
- MUC1 (mucin 1, cell surface associated)
- FXYD3 (FXYD domain containing ion transport regulator 3)
- HMOX1 (heme oxygenase 1)
- CFB (complement factor B)
- EPHX1 (epoxide hydrolase 1)
- FZD5 (frizzled class receptor 5)
- SELENOP (selenoprotein P)
- PDLIM1 (PDZ and LIM domain 1)
- 1060P11.3
- AQP3 (aquaporin 3 (Gill blood group))
- BCL6 (BCL6 transcription repressor)
- HMGCS1 (3-hydroxy-3-methylglutaryl-CoA synthase 1)
- TSC22D3 (TSC22 domain family member 3)
- ABHD4 (abhydrolase domain containing 4, N-acyl phospholipase B)
- PLPP1 (phospholipid phosphatase 1)
- HOXA10 (homeobox A10)
- SELENBP1 (selenium binding protein 1)
- HSD17B4 (hydroxysteroid 17-beta dehydrogenase 4)
- VWA5A (von Willebrand factor A domain containing 5A)
- TNFSF10 (TNF superfamily member 10)
- PLAAT4 (phospholipase A and acyltransferase 4)
- GCLC (glutamate-cysteine ligase catalytic subunit)
- BST2 (bone marrow stromal cell antigen 2)
- PIR (pirin)
- GLUL (glutamate-ammonia ligase)
- H1-2 (H1.2 linker histone, cluster member)
- SOD2 (superoxide dismutase 2)
- CLU (clusterin)

Decreased expression (20):
- ANXA2 (annexin A2)
- ANXA3 (annexin A3)
- ARHGAP29 (Rho GTPase activating protein 29)
- BID (BH3 interacting domain death agonist)
- CYCS (cytochrome c, somatic)
- EIF5A (eukaryotic translation initiation factor 5A)
- FABP7 (fatty acid binding protein 7)
- HMGA1 (high mobility group AT-hook 1)
- HSPA8 (heat shock protein family A (Hsp70) member 8)
- IER3 (immediate early response 3)
- MGLL (monoglyceride lipase)
- NFIB (nuclear factor I B)
- POSTN (periostin)
- QDPR (quinoid dihydropteridine reductase)
- QPCT (glutaminyl-peptide cyclotransferase)
- RANBP1 (RAN binding protein 1)
- SLC43A3 (solute carrier family 43 member 3)
- SPRY2 (sprouty RTK signaling antagonist 2)
- TOMM20 (translocase of outer mitochondrial membrane 20)
- UBE2S (ubiquitin conjugating enzyme E2 S)

Gene list: BRD-K37687095_AZD-8330_BT20_24_h_0.12_um
